Organism: Homo sapiens
Source: Harmonizome dataset LINCS L1000 CMAP CRISPR Knockout Consensus Signatures
Set type: gene perturbation
Association: gene-gene associations by differential expression of gene A following perturbation of gene B
Measurement: gene expression by L1000 assay

Increased expression (250):
FIS1 SPRED2 PTGS2 CXCL10 GNAS FGL2 TIMM22 TGFBI RNASE1 IFI44L IDO1 ALDH1A2 COL15A1 BEX3 ELOVL5 XPO7 HBB AQP1 CD99 RNF167 MTUS1 ACTB LEF1 TSPAN7 NRN1
MX1 MECOM PCP4 PTK2 BTBD3 GET1 CXCL11 SPRY1 OXA1L LSM5 PBK SFRP1 DNAJA3 CXCL9 EXPH5 CASP10 CA2 ZDHHC11 REEP1 XIC FNBP1 GIMAP6 PLAT MBD1 ECI2
CNN3 ARHGAP29 ADGRF5 CALD1 CHMP5 GRIA2 TMEM14B METAP2 FGFR1 CP TUBB2A ESRP1 CD1E IL13RA2 ELOVL2 FXYD1 TNFSF10 CTSH REG1A RET CPB1 FKBP1B NIBAN1 PON3 PGGHG
RTN1 REG3A LPAR1 CDC42EP3 HLA-DQA1 IFT57 RGCC MELK CYB5A COL4A5 P2RY14 SRSF1 TNC CAV1 HPGD ITGA4 ENPP2 SSBP2 MEOX2 MYOC CLIC2 SELENOP CD40 ATP2B4 CHN2
TRAM1 SRP9 WFDC2 DYNLL1 GPX3 EPS8 APOA1 GNAO1 ENTREP1 ALDH1A1 TOM1L1 ERBB3 PRAME MSX1 CCL19 SMTN ITIH5 PGCKA1 SPON1 GNG10 FMOD CPE IFIT1 HOXB2 AP1S2
RAB38 IL11RA POLR1D ADH1B CPM CLEC3B RALB FCGR2A BCHE ANKS1A ARPP19 IGFBP5 STOM DCTN3 PTCH1 TSPAN15 COL18A1 BMPR1A STK26 DAAM2 PLXDC1 MYO1B PPP2R2A LST1 PLS3
INPP5A SCD5 LRIG1 SOX11 SLC39A6 EPHX2 ATAD2 RRAGA NDUFB6 CFI ZEB1 RPL26 FZD6 CEP68 SPTAN1 RPL10 AGTR1 GIMAP4 SERPINA5 CD3D RUFY3 CST3 METTL5 MARCHF5 OAS3
NETO2 CLGN ZBTB38 NGDN PLA2G2A MARCHF7 PSMD6 FCGR2B RGS10 TCEAL9 IGFBP2 G0S2 LY6E CXCL14 RAB7A ITGA7 NFATC3 STOML2 NEO1 NPM3 LAMA4 PRC1 SNHG32 TXN PLAAT4
CHRNA3 ABCA8 AZGP1 RNF38 MPP1 ABCG1 MEIS1 OGN PCBP2 RPS17 NEMP1 COLEC12 GCH1 GIMAP5 SEPTIN6 CAMTA1 HLA-DOB YAP1 TBC1D9 FOXA1 EPHX1 ATXN7 GBP1 BAG1 NID1
PDGFD DNAJA1 UBB LPAR6 SORD S100B ESR1 BPHL STC1 PSMD10 ELOVL4 UBAP2 PDZRN3 LAMP3 QDPR FBXO28 HMGN2 PEG10 RACGAP1 APOB S100A14 FILIP1L ANP32A PSTPIP2 SDC3

Decreased expression (249):
S100P, WASHC4, HS2ST1, WDR7, STXBP2, DHRS2, COG7, DLK1, CLDN10, BGN, TSPO, ENC1, SPRR3, KRT13, GAS1, KRT15, NELL2, GUCY2C, KRT19, SNCA, BHLHE41, COPS7A, INHBA, CD9, TAGLN,
LCN2, S100A7, NPTX2, KRT8, BAX, MUC5B, SIK1, JMJD6, NNMT, GALNT1, KRT23, NPAS2, HTRA1, SLC5A6, KCNJ16, SLC1A1, KRT7, XYLT1, TNNC1, S100A11, NRCAM, MMP19, PADI2, NR2F1, AZU1,
ACTA1, RPS4Y1, VEGFA, CHEK2, BIK, MFAP3L, THBS2, CCK, TPI1, IRS2, SATB2, THBS1, IFRD2, MAGEA3, MSMB, SPINK1, PDE8B, CDH3, TMEM100, PIM1, PCSK1N, TNIP1, S100A9, PI3, CD79B,
EDN1, SPP1, EZR, CEBPA, IRAK3, TCL1A, TCIRG1, PTGES, SLC39A8, TGFA, RAP2A, ADCY2, FERMT1, PLXNB2, PITX3, TNNT1, MT1M, ELF5, ZNF185, EIF1AY, S100A12, MAFF, SKAP2, RABEP2, CCN2,
SPINT1, PAPPA, FABP7, NDRG1, SEPTIN11, PLIN3, CCNA2, BMP6, NEBL, TGIF1, TCTA, AKAP7, HK2, MGAM, SERPINB5, MYL1, FKBP10, MMP9, STAT3, COMT, MT1X, RIPOR2, GMIP, MPO, REX1BD,
ZYX, CD52, MYBPC1, FHOD3, ELF3, MSLN, SEMA5A, CXCL1, MBOAT7, MMP7, PDLIM5, CKM, LTF, CDK14, GMDS, RCAN1, STX7, IL33R, ZEB2, MYL9, TTLL12, POLG2, SLC2A3, UAP1L1, QPRT,
SH3YL1, HAMP, AKAP8, CSTB, SDC4, CALB1, NUDT11, SPOCK1, DDX11, PCTP, MVP, PDGFC, HMGCS2, SNAPC1, CALB2, CRELD2, HOMER1, GM2A, SPRR2B, CLIC3, ZMAT3, IKBKE, RUNX1, BRINP3, FXYD5,
GPX7, TNNI2, SQSTM1, PFKL, APOBEC3B, ALDOA, PSMD4, ZNF423, DACT1, YTHDF1, SF3A2, SLC16A6, KDM5D, IGLL1, DPY19L1, TIMM17B, FOXO1, BCL3, DAPK1, KCNJ15, SRPX, FOXC1, MB, GRIA1, CIAO3,
TCN1, FEZ1, COL10A1, VNN1, TUFM, RAB20, DOK5, P3H4, CD74, DMTF1, PALM, JUP, NUDT9, COL11A1, PPBP, NUP50, SERPINB2, KRT14, SLC16A5, MAMLD1, BPIFA1, LAMP1, ALCAM, CNOT4, FIBP,
MYH2, NPIPB3, ITM2C, BMP2, CCN4, AREG, MGAT4B, GPRC5A, CYTIP, PDE4DIP, DHRS3, CHST1, AK5, SCN3B, HAS2, ADGRE1, COPG1, MFAP2, ISYNA1, SMARCB1, TIGAR, TMEM214, PAK3, ICAM2

Gene set: MS4A13
membrane spanning 4-domains A13 (NCBI Entrez Gene Database, 503497)
Link: https://ncbi.nlm.nih.gov/gene/503497
